Gene list: RK-24466
Species: Homo sapiens
Database: Harmonizome dataset DeepCoverMOA Drug Mechanisms of Action
Link: https://pubchem.ncbi.nlm.nih.gov/compound/6603792
Set type: drug perturbation
Association: gene-small molecule associations by differential expression of gene following small molecule perturbation
Measurement: protein expression by mass spectrometry

High expression (100):
SNTB1, NRP1, TMBIM6, PIP, ARG2, SERPINB8, H1-0, GDF15, FGG, UPP1, H2BC26, HSH2D, PIK3CD, ZNF526, CBLL1, ADM, TFPI, MT2A, SGCE, LAMC2, PSIP1, ABHD3, H2AC18, MYZAP, DGKD,
NIBAN1, PTPRF, SDR16C5, JUN, MISP3, MT1L, ST6GAL1, KCNN4, TRAF3, NDRG1, FAM20C, NOS1, CYP51A1, PLIN2, SLFN5, AMOTL1, ZNF445, ENOX1, MT1E, SEPSECS, ZNF449, ZFHX3, TUBAL3, MYO10, F13A1,
ABLIM3, PLAUR, ZNF823, CCHCR1, MCM9, TACSTD2, NTSR1, YPEL5, FUT8, SOX13, N4BP3, ZNF655, EXT1, PGPEP1, PITPNC1, MCL1, BMP8A, TNFRSF6B, DMXL2, MT1F, MLH3, LOXL2, BCAR3, TRHDE, FAM171B,
CTHRC1, RDH10, OASL, RREB1, PTPRD, B4GALT3, STK35, THSD4, HFM1, B3GNT2, CRCP, ADAM19, ACSS2, ATG4C, USP31, COQ7, NT5E, ZNF430, FOXC1, STRIP2, PROSER3, GTF2IRD1, F2R, MT1X, CYBC1

Low expression (99):
- MYH4 (myosin heavy chain 4)
- CELSR3 (cadherin EGF LAG seven-pass G-type receptor 3)
- ADGRV1 (adhesion G protein-coupled receptor V1)
- COL11A1 (collagen type XI alpha 1 chain)
- KIAA1210 (KIAA1210)
- NGFR (nerve growth factor receptor)
- KANK3 (KN motif and ankyrin repeat domains 3)
- RHBDD2 (rhomboid domain containing 2)
- SYBU (syntabulin)
- SYDE1 (synapse defective Rho GTPase activating protein 1)
- EMC10 (ER membrane protein complex subunit 10)
- RASAL1 (RAS protein activator like 1)
- CALM2 (calmodulin 2)
- GPN3 (GPN-loop GTPase 3)
- MYO15A (myosin XVA)
- EFCAB14 (EF-hand calcium binding domain 14)
- PRSS8 (serine protease 8)
- PIGH (phosphatidylinositol glycan anchor biosynthesis class H)
- SLC71A2 (solute carrier family 71 member 2)
- S100A2 (S100 calcium binding protein A2)
- IFI30 (IFI30 lysosomal thiol reductase)
- CPA4 (carboxypeptidase A4)
- SEMA6B (semaphorin 6B)
- MIEN1 (migration and invasion enhancer 1)
- NENF (neudesin neurotrophic factor)
- TSPYL2 (TSPY like 2)
- NFKBIB (NFKB inhibitor beta)
- TRIM62 (tripartite motif containing 62)
- TOR1AIP2 (torsin 1A interacting protein 2)
- NFYB (nuclear transcription factor Y subunit beta)
- GLRX (glutaredoxin)
- ZNF761 (zinc finger protein 761)
- CFAP58 (cilia and flagella associated protein 58)
- ATP5F1D (ATP synthase F1 subunit delta)
- DNAH5 (dynein axonemal heavy chain 5)
- SKA2 (spindle and kinetochore associated complex subunit 2)
- POLK (DNA polymerase kappa)
- TMEM87B (transmembrane protein 87B)
- MED8 (mediator complex subunit 8)
- CPD (carboxypeptidase D)
- GRAMD2B (GRAM domain containing 2B)
- COMMD8 (COMM domain containing 8)
- ZFAT (zinc finger and AT-hook domain containing)
- TSC22D2 (TSC22 domain family member 2)
- STEAP3 (STEAP3 metalloreductase)
- SUSD1 (sushi domain containing 1)
- CC2D2A (coiled-coil and C2 domain containing 2A)
- NAA20 (N-alpha-acetyltransferase 20, NatB catalytic subunit)
- AZGP1 (alpha-2-glycoprotein 1, zinc-binding)
- PLA2G4A (phospholipase A2 group IVA)
- SULF2 (sulfatase 2)
- TBC1D16 (TBC1 domain family member 16)
- RILPL2 (Rab interacting lysosomal protein like 2)
- GEM (GTP binding protein overexpressed in skeletal muscle)
- DYNLRB1 (dynein light chain roadblock-type 1)
- CHKB (choline kinase beta)
- ZNRD2 (zinc ribbon domain containing 2)
- GATC (glutamyl-tRNA amidotransferase subunit C)
- DBI (diazepam binding inhibitor, acyl-CoA binding protein)
- PEX5 (peroxisomal biogenesis factor 5)
- RHOD (ras homolog family member D)
- CCDC15 (coiled-coil domain containing 15)
- AXL (AXL receptor tyrosine kinase)
- OTULINL (OTU deubiquitinase with linear linkage specificity like)
- MSX2 (msh homeobox 2)
- NDUFA3 (NADH:ubiquinone oxidoreductase subunit A3)
- SESN2 (sestrin 2)
- ALDH3B1 (aldehyde dehydrogenase 3 family member B1)
- LZTR1 (leucine zipper like post translational regulator 1)
- SCD5 (stearoyl-CoA desaturase 5)
- C12orf57 (chromosome 12 open reading frame 57)
- POMP (proteasome maturation protein)
- XPO6 (exportin 6)
- CCDC9B (coiled-coil domain containing 9B)
- TRIM3 (tripartite motif containing 3)
- DNAAF2 (dynein axonemal assembly factor 2)
- GID8 (GID complex subunit 8 homolog)
- SBNO2 (strawberry notch homolog 2)
- PAIP2 (poly(A) binding protein interacting protein 2)
- ZNF121 (zinc finger protein 121)
- WASHC3 (WASH complex subunit 3)
- NDUFAF3 (NADH:ubiquinone oxidoreductase complex assembly factor 3)
- LCP1 (lymphocyte cytosolic protein 1)
- GRTP1 (growth hormone regulated TBC protein 1)
- POLR2H (RNA polymerase II, I and III subunit H)
- NDOR1 (NADPH dependent diflavin oxidoreductase 1)
- CCN3 (cellular communication network factor 3)
- NFKBIE (NFKB inhibitor epsilon)
- RARA (retinoic acid receptor alpha)
- ARHGDIB (Rho GDP dissociation inhibitor beta)
- C2CD4C (C2 calcium dependent domain containing 4C)
- PRKX (protein kinase cAMP-dependent X-linked catalytic subunit)
- KLHL15 (kelch like family member 15)
- ABHD17A (abhydrolase domain containing 17A, depalmitoylase)
- DCTPP1 (dCTP pyrophosphatase 1)
- GINS4 (GINS complex subunit 4)
- PPP1R15B (protein phosphatase 1 regulatory subunit 15B)
- IP6K2 (inositol hexakisphosphate kinase 2)
- CEP295 (centrosomal protein 295)
